Set: Adnp Deficiency - NULL MUTATION mouse GSE4068 sample 718
Species: Mus musculus
Database: Enrichr library Gene Perturbations from GEO
Study: GSE4068
Set type: genes differentially expressed after knockdown, knockout, mutation or overexpression of the named gene
Resource: http://www.ncbi.nlm.nih.gov/geo/

Up-regulated or higher (468):
6430706D22Rik Abracl Acta1 Actn4 Adnp ADSS Ahcy Ajuba Aldoa Alyref Anapc2 Anp32a Ap2m1 Ap3s1 Apex1 Arhgdia Arl1 Arl3 Arl6ip1 Armcx2 Arpc4 Arxes1 Atad3a Atf1 Atp1b3
Atp5f1d Atp5me Atp5mf Atp5mj Atp5pd Atp5pf AU020206 B230219D22Rik Banf1 Basp1 BC094435 Bcat1 Bccip Bcl7c Bex2 Bnip3 Bsg Bud31 C1qbp Calr Capns1 Carm1 Cbfb Cct5 Cct7
Cd24a Cdc123 Cdc34 Cdca7 Cdh2 Cenpc1 Cfl2 Chchd1 Chmp4b Chmp5 Chtop Cks2 Clint1 Clns1a Clptm1l Clta Cltc Cnbp Cnih1 Cnn2 Cnn3 Cnot9 Coa3 Col18a1 Cop1
Copa Cops3 Cox4i1 Cox5a Cox6a1 Cox7c Cox8a Coxfa4 Crabp1 Csde1 Cse1l Csnk2b Cst3 Cstf3 Ctbp1 Ctbp2 Ctsl Cyb5a Cyc1 Cyfip1 Dcaf13 Dctn3 Ddah2 Ddb1 Ddost
Ddx50 Dnaja1 Dnajc7 Dnajc8 Dnmt1 Dnpep Dpf2 Dusp6 Dynll1 Eef1d Eef1e1 Ehmt2 Ei24 Eif1 Eif2b5 Eif3b Eif3f Eif3i Eif3k Eif4a3 Eif4b Eif6 Elob Emb Erdr1x
Ero1a Evl F2r Fau Fbl Fkbp9 Fn1 G3bp1 Gabarap Galk1 Gars1 Gas5 Get3 Glyr1 Gm10221 Gm10268 Gm11847 Gm12191 Gm12481 Gm13363 GM19420 GM19558 GM20253 GM3601 Gm5526
Gmnn Gnb1 Gnb2 Gng5 Gnl3 Golga7 Gpc3 Gpi1 Gps1 Gpx3 Grb10 Grpel1 Gstm5 Gstp1 H1f0 H2az2 H3f3a H3f5 Hacd1 Hax1 Hdac1 Hdgf Higd2a Hint1 Hk2
Hmgb1 Hmgcs1 Hnrnpa1 Hnrnpc Hnrnpd Hnrnpdl Hnrnph1 Hnrnph2 Hnrnpk Hnrnpm Hnrnpr Hnrnpul1 Hsd17b12 Hspe1 Hyal2 Id1 Ier2 Ifitm2 Igfbp2 Igfbp4 Ilf2 Ilk Impdh2 Ipo11 Irx3
Itm2c Ivns1abp Jund Kif22 Klhl9 Kpna2 Lamp1 Laptm4a Laptm4b Larp1 Lbr Limd2 Lin28a Llgl1 Lmnb1 LOC100503055 LOC100503721 LOC100504949 Lpcat1 Lrrc58 Lsm3 Lsm4 Marcksl1 Mat2a Matr3
Mcm4 Mcm5 Mdk Med23 Melk Mesd Mest Mettl9 Mki67 Mlec Mlf2 Mmd Mogat2 Morf4l1-ps1 Morf4l2 Mrpl23 Mrps18a Mrps21 Mrto4 Msantd4 Mtap Mtm1 Myl7 Naca Naf1
Nap1l1 Nap1l4 Nars1 Ncbp1 Ndn Drg1 Ndufa1 Ndufa3 Ndufa7 Ndufb7 Ndufb8 Ndufc1 Ndufc2 Ndufv2 Nelfa Noc2l Nono Nop10 Nop56 Npc2 Sf1 Nrep Nt5dc2 Nudc Nudt21
Nup153 Nup160 Nup62 Nutf2 Nxt1 Oaz1 Ociad1 Odc1 Pcbp4 Pcnp Pdia3 Peg3 Pet100 Pex7 Pfkl Pfn1 Pgd Pgls Pgrmc1 Phc2 Phf23 Phf5a Picalm Pip4p2 Pkm
Poldip3 Polr2d Polr2h Polr2k Polr2l Polr2m Ppm1g Ppp1cc Ppp2ca Ppp2r1a Ppp4c Ppp4r3a Prelid1 Prl8a2 Prpf8 Prpsap1 Psat1 Psma2 Psma3 Psmb3 Psmb6 Psmb7 Psmc4 Psmc5 Psmd14
Psmd2 Psmd8 Psmg1 Ptges3 Ptprf Ptrh2 Pttg1 Puf60 Qdpr Rab5if Rab7 Rbm3 Rcn2 Rfc5 Rfwd3 Rhoa Rhob Rnf149 Rnf44 Rnf7 Rnps1 Romo1 Rpa1 Rpl19 Rpl22l1
Rpl24 Rpl34 Rpl36 Rpl36a Rpl36al Rpl37a Rpl39 Rpl7a Rpl7l1 Rpn1 Rps12 Rps13 Rps16-ps2 Rps24 Rps4l Rrm2 Rrs1 Rsl1d1 Rtl8a Sap18b Sap30 Sar1b Scd2 Sec13 Sec61b Selenot
Selenow Sem1 Senp3 Sfrp2 Sgta Sinhcaf Skp1 Slbp Slc16a1 Slc16a3 Slc25a39 Slc2a1 Slc2a3 Slc3a2 Slc4a7 Smc2 Snord47 Snrnp40 Snrnp70 Snrpc Snrpd1 Snrpd2 Snrpd3 Snrpe Snrpg
Snu13 Acat2 Spcs2 Spcs3 Srsf4 Srsf6 Srsf9 Ssbp1 Ssna1 Ssr1 Ssrp1 St13 Stt3b Sumo1 Supt5 Taf10 Taf9-ps Tbrg1 Tceal9 Tecr Tenm3 Timm10 Timm13 Timm23 Timm8a1
Tipin Tkt Tm9sf2 Tmco1 Tmed2 Tmem132a Tmsb10 Tmx1 Tnnc1 Tomm20 Tomm5 Topbp1 Tpi1 Trim28 Trir Trpc4ap Tsen34 Tspan13 Tuba1a Tubb5 Txnl4a Uba2 Ube2c Ube2g1 Ube2n
Ube2s Ubr5 Uhrf1 Usp39 Vdac3 Wtap Xpnpep1 Xpo1 Rad51 Yaf2 Ybx3 Zfp26 Zfp280c Zfp36l1 Zfp422 Zfp622 Zmynd19

Down-regulated or lower (132):
Hspa8, Psma4, Septin9, Apoe, Cdk2ap1, Vdac2, Rpl27a, Pclaf, Gcsh, Rpl10, Usp10, Sulf2, Afp, H2ac23, Slc38a1, Rps25, Chchd2, Rbp4, LOC100044627, Xist, Rpl8, Rps21, Gm5805, Mrpl32, Pabpc1,
Ttr, LOC100505088, LOC100048552, Hmga2, Ptma, Rpl17-ps10, Ftl2-ps, Rps3a1, Rps2, Rps7, Twist1, Selenof, Slc25a3, Phb2, Rpl23a, Npm1, Rpl14-ps1, LOC630855, Bud23, Hbb-y, Vim, Prim2, Bex3, Gm8225, Pcna,
Tma7, Rplp0, Cct8, Hsp90aa1, Gm16409, Actg1, Rps4x, Mif, Ppp1ca, Rpl26, Tuba1b, Rpl6, Rps23, Srsf5, Rps29, Ndufs2, Tpm4, Rps6-ps4, Rplp1, Gm10269, Rpl7, Nsfl1c, Rps18, Rpl38, Hmgn1,
Acta2, Cct3, Parp1, Rpl4, Usp5, Rps18-ps6, Atp5mc3, Uba52, Rack1, Rpl13a, Rps26, Hbb-bh1, Gm6793, Hba-a2, Gapdh, Rps17, Tdg, Ywhae, Hba-x, Rpl21, Ddx3x, Mtch1, Pgam1, Snrnp27, Actb,
Rpl15, Eef1a1, Eef1g, Gm4076, Gm10335, Oaz1-ps, Rpl35, Rpl11, Tpt1, Set, Rpl35a, Hsp90ab1, Hmgb3, Dctn2, Mad2l1, Rpl3, Rps5, Rpl22, Ran, Rps11, Rps6-ps2, Rpl23, Nup107, Rps10, Sox11,
Cct2, Magoh, Dbi, Eef2, Gm6788, Eif2s3x, Rpl28
